Vitamin K4_SK-MEL-2
Homo sapiens, Harmonizome dataset Tahoe Therapeutics Tahoe 100M Perturbation Atlas

Vitamin K4 perturbation in SK-MEL-2 cell line (Tahoe Therapeutics)

Set type: drug perturbation
Association: gene-drug perturbation associations by differential expression of gene following drug perturbation
Measurement: gene expression by RNA-seq

Increased expression (100):
IMMP2L, FMN1, GBE1, LINGO2, AKAP12, LSAMP, NRG3, DST, SLC39A11, MSI2, HDAC9, MAGI2, TMTC2, NLGN1, UBE2E2, IL1RAPL1, FHIT, SOX6, RAD51B, AGAP1, CLIP4, SMYD3, EHBP1, TAS2R14, FRMD5,
CA8, MAN1A2, FBXL17, IGF2BP2, FRMD4A, RERE, GULP1, DENND1A, OGT, IGFN1, ITPR1, COMMD10, CDK13, MDGA2, PRELID2, RBMS3, CADM1, RASAL2, SIPA1L1, DCBLD2, FNIP1, NBEA, HERC4, ARB2A, FNDC3B,
TPTEP2-CSNK1E, TBC1D22A, MARCHF1, AFF3, DNAH14, FAF1, LRMDA, RPS6KC1, CFAP20DC, ZCCHC7, PCBP3, UBASH3B, FER, DLGAP1, KDM4C, FGF13, SND1, BOD1L1, MACROD2, GALNT18, CDC42BPA, ARHGEF11, L3MBTL4, TULP4, SUPT3H,
ZNF26, GALNT2, ABTB2, RUNX1, CSNK1A1, PMM2, NR6A1, EXOC4, GPHN, EIF3A, ZNF644, AATF, C10orf90, GLS2, EIF4B, DNAJB6, SCFD1, PPFIA1, CYTH3, TIAM2, GPATCH8, CCDC91, DYNC1H1, CALD1, DNHD1

Decreased expression (100):
VIM, GAPDH, MT2A, TMSB10, HSP90AA1, FTL, ENO1, PKM, HSP90AB1, NDRG1, ICAM1, RPLP1, PTMA, PGK1, RPS6, POTEF, ERO1A, PABPC1, RPS3, HSP90B1, EEF2, LOC112694756, PHLDA1, RPL23, CCND1,
MT1X, TM4SF1, CD44, VDAC1, RPL35A, B2M, EIF1, CENPF, NAP1L1, NUCKS1, S100A9, RPL19, RPS13, RACK1, SEPTIN7, ACTG1, SPAG9, SERPINA3, KMT2E, RPS8, LMNA, ANGPTL4, RPS14, RPL36, SERPINE1,
PDIA3, TPI1, TPT1, RPL37A, RPL11, RPL12, HSPD1, SQSTM1, TOP2A, IFI6, HMGA1, KTN1, CTNNB1, WDR45B, RPL34, RPLP2, RPS29, TFPI2, RPS19, NAV2, RPS16, GNAI2, S100A10, APOD, RPS12,
RPS4X, TAX1BP1, RPL32, RPS23, FN1, SPARC, TFG, WSB1, HLA-B, ANKRD1, RPL28, RPL31, SERPINE2, RPL5, RPS27, TPM4, RPL8, RPLP0, RPS5, LDHA, EGR1, GARS1, STAT1, IFITM3, SLC25A5
